# CPC006 WSUDLCL2 6H-BRD-K53903639-80.0

Organism: Homo sapiens
Source: Enrichr library LINCS L1000 Chem Pert
Set type: genes differentially expressed after treatment with a drug or compound
Resource: https://clue.io/

Up-regulated or higher (100):
SKIC2 GAPVD1 TMEM258 NTRK2 GUCY2C POLG2 FAM234B CLU ATP6V0E1 CADM4 CCL19 AGER CCND2 LGALS4 MAGI1 CEP170 AGPAT1 CDKL3 ADCY9 KDELR2 CYLD IFT122 BCL6 ANGPT2 P2RY13
CCKAR DCAF7 NCKAP1 FLT1 GABBR1 FOXC2 HOXB8 CYP39A1 BTF3 DDIT4 CA14 APLNR CAP2 MYBL2 IFT74 FBXW10B GDF3 IL16 GPRASP3 ADCK2 MIF ENPP1 ASPH CEP97 ASS1
IGFBP1 MAP7D1 RAB21 CD6 LOX MIA2 NRG1 GATA3 CLTB ENSA PPWD1 HDGFL3 MPP3 HTR5A BAX DECR2 GYS1 CRBN NFKBIA COPS8 ATRX ASMTL ALPP ABR REX1BD
CEP85 NOSIP ATP2B4 PRSS23 GMFB HADHA CDC14B NR3C1 SFRP1 MEAK7 NPAS2 CYP2A7P1 C6orf62 CYP4F11 PSG1 FSTL1 TACC2 DENR FKBP1A CCDC40 ATRAID CMAS PTCD1 DNMT1 NT5C

Down-regulated or lower (74):
- IGFBP3 (insulin like growth factor binding protein 3)
- HEY1 (hes related family bHLH transcription factor with YRPW motif 1)
- CLDN4 (claudin 4)
- AVEN (apoptosis and caspase activation inhibitor)
- ATP6V0D1 (ATPase H+ transporting V0 subunit d1)
- EFHC2 (EF-hand domain containing 2)
- CORIN (corin, serine peptidase)
- BEX4 (brain expressed X-linked 4)
- CD44 (CD44 molecule (IN blood group))
- ZSCAN5A (zinc finger and SCAN domain containing 5A)
- ALDH3B2 (aldehyde dehydrogenase 3 family member B2)
- SESN1 (sestrin 1)
- DDX6 (DEAD-box helicase 6)
- ASAP2 (ArfGAP with SH3 domain, ankyrin repeat and PH domain 2)
- NOS2 (nitric oxide synthase 2)
- FGFR2 (fibroblast growth factor receptor 2)
- ZWINT (ZW10 interacting kinetochore protein)
- AAK1 (AP2 associated kinase 1)
- EIF4B (eukaryotic translation initiation factor 4B)
- RBKS (ribokinase)
- ZSWIM1 (zinc finger SWIM-type containing 1)
- DCUN1D4 (defective in cullin neddylation 1 domain containing 4)
- PTPN22 (protein tyrosine phosphatase non-receptor type 22)
- HOXA10 (homeobox A10)
- ANKRD36BP2 (ankyrin repeat domain 36B pseudogene 2)
- CD7 (CD7 molecule)
- GPAA1 (glycosylphosphatidylinositol anchor attachment 1)
- GDI2 (GDP dissociation inhibitor 2)
- LOC100170939
- RFX1 (regulatory factor X1)
- LILRB3 (leukocyte immunoglobulin like receptor B3)
- ATG9A (autophagy related 9A)
- ITGB5 (integrin subunit beta 5)
- EPB41L3 (erythrocyte membrane protein band 4.1 like 3)
- AGO2 (argonaute RISC catalytic component 2)
- TGM2 (transglutaminase 2)
- PTPRF (protein tyrosine phosphatase receptor type F)
- CHEK1 (checkpoint kinase 1)
- DGAT1 (diacylglycerol O-acyltransferase 1)
- ZSCAN2 (zinc finger and SCAN domain containing 2)
- SMNDC1 (survival motor neuron domain containing 1)
- SMYD3 (SET and MYND domain containing 3)
- ZSCAN18 (zinc finger and SCAN domain containing 18)
- ZNF83 (zinc finger protein 83)
- ENOPH1 (enolase-phosphatase 1)
- FASTKD2 (FASTK mitochondrial RNA regulator 2)
- DDX31 (DEAD-box helicase 31)
- AKR7A3 (aldo-keto reductase family 7 member A3)
- GATA3 (GATA binding protein 3)
- ATP2B2 (ATPase plasma membrane Ca2+ transporting 2)
- ERBIN (erbb2 interacting protein)
- EFHC1 (EF-hand domain containing 1)
- NARS1 (asparaginyl-tRNA synthetase 1)
- GAR1 (GAR1 ribonucleoprotein)
- GOLGA2 (golgin A2)
- EMC1 (ER membrane protein complex subunit 1)
- ZWILCH (zwilch kinetochore protein)
- STX1A (syntaxin 1A)
- XK (X-linked Kx blood group antigen, Kell and VPS13A binding protein)
- HNRNPL (heterogeneous nuclear ribonucleoprotein L)
- DNTTIP2 (deoxynucleotidyltransferase terminal interacting protein 2)
- ZNHIT3 (zinc finger HIT-type containing 3)
- SPEN (spen family transcriptional repressor)
- BLTP2 (bridge-like lipid transfer protein family member 2)
- ATP5PO (ATP synthase peripheral stalk subunit OSCP)
- KRIT1 (KRIT1 ankyrin repeat containing)
- CREB3L1 (cAMP responsive element binding protein 3 like 1)
- ANK2 (ankyrin 2)
- TCF12 (transcription factor 12)
- ZNF787 (zinc finger protein 787)
- DTNB (dystrobrevin beta)
- PSMA7 (proteasome 20S subunit alpha 7)
- NPY4R (neuropeptide Y receptor Y4)
- ST8SIA3 (ST8 alpha-N-acetyl-neuraminide alpha-2,8-sialyltransferase 3)
